# CPC009 HEPG2 6H-BRD-K55844427-10.0

Organism: Homo sapiens
Source: Enrichr library LINCS L1000 Chem Pert
Set type: genes differentially expressed after treatment with a drug or compound
Resource: https://clue.io/

Up-regulated or higher (50):
- ABCC6 (ATP binding cassette subfamily C member 6)
- ACTN2 (actinin alpha 2)
- ADH5 (alcohol dehydrogenase 5 (class III), chi polypeptide)
- ALDH18A1 (aldehyde dehydrogenase 18 family member A1)
- APIP (APAF1 interacting protein)
- ARID5B (AT-rich interaction domain 5B)
- ASRGL1 (asparaginase and isoaspartyl peptidase 1)
- ATP6V0A2 (ATPase H+ transporting V0 subunit a2)
- ATXN2L (ataxin 2 like)
- BATF (basic leucine zipper ATF-like transcription factor)
- C5 (complement C5)
- CACNG4 (calcium voltage-gated channel auxiliary subunit gamma 4)
- CACYBP (calcyclin binding protein)
- CCDC15 (coiled-coil domain containing 15)
- CCL25 (C-C motif chemokine ligand 25)
- CDH3 (cadherin 3)
- CDKN1A (cyclin dependent kinase inhibitor 1A)
- CEP104 (centrosomal protein 104)
- CFLAR (CASP8 and FADD like apoptosis regulator)
- CLCNKB (chloride voltage-gated channel Kb)
- CLDN7 (claudin 7)
- CLPX (caseinolytic mitochondrial matrix peptidase chaperone subunit X)
- COLGALT2 (collagen beta(1-O)galactosyltransferase 2)
- COQ8A (coenzyme Q8A)
- CTBP2 (C-terminal binding protein 2)
- DECR1 (2,4-dienoyl-CoA reductase 1)
- DSG2 (desmoglein 2)
- EIF1AX (eukaryotic translation initiation factor 1A X-linked)
- ENPP1 (ectonucleotide pyrophosphatase/phosphodiesterase 1)
- EP400 (E1A binding protein p400)
- EPN2 (epsin 2)
- FAIM (Fas apoptotic inhibitory molecule)
- FAM168B (family with sequence similarity 168 member B)
- FN1 (fibronectin 1)
- IL22RA1 (interleukin 22 receptor subunit alpha 1)
- KIF5C (kinesin family member 5C)
- KLHL35 (kelch like family member 35)
- MTCL1 (microtubule crosslinking factor 1)
- NAXD (NAD(P)HX dehydratase)
- NFIB (nuclear factor I B)
- PTPRF (protein tyrosine phosphatase receptor type F)
- RASA1 (RAS p21 protein activator 1)
- RBM15B (RNA binding motif protein 15B)
- RFX1 (regulatory factor X1)
- SLC22A1 (solute carrier family 22 member 1)
- SLC3A2 (solute carrier family 3 member 2)
- UTP14A (UTP14A small subunit processome component)
- ZNF821 (zinc finger protein 821)
- ZNF83 (zinc finger protein 83)
- ZNF91 (zinc finger protein 91)

Down-regulated or lower (27):
ARPC2, IFRD1, CTSD, TBL1Y, NCK2, RELB, CCL11, GATA3, L1CAM, AGRN, KCNJ12, TXNRD1, ITFG2, JAG2, IFT74, CPM, OGFOD1, PRSS23, GAS2, CLSPN, RAB11B, CCDC86, NUP188, ADARB1, KRTAP9-9,
AOX1, EIF2B3
